# HOXA11 SIRNA MDAMB231 HUMAN GSE79586 RNASEQ DOWN

Organism: Homo sapiens
Source: ChEA3 benchmark signatures
Content: genes that go down after a single transcription factor is knocked out, knocked down or overexpressed (GEO study)

Genes (202):
ACO1, ACTN4, ADAMTS12, AHNAK, AKAP11, AKT3, ALCAM, ANKRD1, ANXA2, ANXA3, APLP2, APOBEC3C, APP, ARCN1, ARF1, ARF3, ARF4, ARHGAP29, ARL6IP1, ARNT2, ATP1A1, AXL, B4GALT5, BASP1, BMP4,
BMPR2, CALM2, CAV1, CAV2, CAVIN1, CCDC80, CCND1, CD55, CD59, CDC42BPA, CDC42EP3, CDH11, CEMIP, CHMP3, CNN3, COL12A1, COL8A1, COPB1, COPG1, COXFA4, CREB3L2, CRIM1, CTDSP2, CUL4B, CYB5R3,
CYBRD1, DDB1, DDOST, DKK1, DOCK5, DPYD, DUSP4, EDIL3, EEF1A1, EFEMP1, ELK3, EMP1, ENC1, ENPP1, EPRS1, ERGIC3, ESYT2, ETV5, FAM107B, FAT1, FAT4, FBXO7, FN1, FSTL1, FXYD5,
GANAB, GBF1, GNB4, GNG12, GPRC5A, H6PD, HEG1, HSP90AA1, HSPG2, IFIT2, IFIT3, IGFBP7, IL13RA1, IQGAP1, ITM2B, KRT18, KRT7, KRT8, KRT80, L1CAM, LAMC1, LAMP2, LIMA1, LIMCH1, MAGED1,
MAGED2, MAPKAPK2, MAPRE1, MARCKS, MLEC, MOB1A, MT-ATP6, MT-CO1, MT-CO2, MT-CO3, MT-ND4, MT-ND5, MTPN, MTRNR2L12, MXRA7, MYH9, MYL12B, MYOF, NEDD9, NNMT, NOLC1, NR2F2, NT5C2, OGFRL1, OSMR,
P4HB, PARVA, PCYOX1, PEBP1, PEX19, PLEC, PLK2, PLP2, PLS3, POGLUT3, POLR1G, PPME1, PPP1R18, PPP2R5D, PRDX1, PRRC2A, PRSS23, PTK7, PTP4A1, PTPN1, PTPRG, PTPRM, PTTG1IP, RAC2, RBFOX2,
REEP5, RHOA, RNF10, RNF145, RPL39, RUFY1, S100A4, SEC14L1, SEC22B, SEC31A, SERPINB1, SERPINB9, SH3GL1, SLC17A5, SLC31A1, SLC39A1, SMARCA1, SNX12, SNX6, SPINT2, SPTAN1, SPTBN1, SRRM2, SSR2, STK38,
TACC1, TACSTD2, TAPBP, TAX1BP1, TCAF1, TGFB2, TGM2, TGOLN2, THBS1, TIMP3, TM4SF1, TMBIM6, TMEM123, TMEM43, TMSB4X, TNFSF10, TNS3, TOMM6, TRAM2, TSPAN14, TTC3, TUBB2A, TXNRD1, UQCRC1, VIPR1,
WASF2, YAP1
